Organism: Homo sapiens
Source: Harmonizome dataset CMAP Signatures of Differentially Expressed Genes for Small Molecules
Set type: small molecule perturbation
Association: gene-small molecule associations by differential expression of gene following small molecule perturbation
Measurement: gene expression by microarray

Increased expression (99):
AAGAB, ACACB, ACBD4, ACP3, ACTA1, ADCK2, AGXT, AHCYL1, AKAP13, AKR1D1, APOBEC3C, ATF5, ATP10A, BCL2L10, BTBD18, CABP2, CADM4, CBFA2T2, CCDC88A, CD48, CD68, CD79B, CEACAM5, CLEC2D, CLGN,
COL16A1, COL9A3, CPEB1, CRH, CTSF, CYP1B1, CYP26B1, DCBLD2, DNASE2B, EDN1, ELL, ERC1, ERN2, FAM66D, FLRT2, GNE, H3C6, HOXA6, HOXB2, ICAM1, IDI2-AS1, IFT54, ITIH2, ITPR1, KANSL1L,
KCND3, KLF9, KRT15, KRT32, MAPK11, MAPRE2, MARK4, MLANA, MMP25, MSN, MUC6, NPY, NR3C1, OVOL2, PAPPA, PARP3, PAX9, PHF7, PLCB2, PLK3, POFUT1, PPARG, PPFIBP2, PRDM14, PRKACG,
RGS2, RMND5A, RNF126P1, RTEL1, SARM1, SCN2B, SLC13A4, SMAD5, SNX13, SOS2, SPARCL1, SRGAP3, TAS2R1, TBCD, TBX5, TERT, TLR8, TM4SF4, TNS1, TP53I11, TRIM15, TRMO, ZEB1, ZNF235

Decreased expression (97):
ZKSCAN3, LINC03124, SPACA9, DRC9, ABHD18, CAMK4, F2R, STARD3, ABCA7, GRPR, PIGQ, RIN2, PLEKHA6, ZNF747, KRT24, CACNA2D2, SEMA4A, GNAZ, PGGHG, PRKD3, XRCC2, LIF, HMOX1, YY2, INO80D,
BAHCC1, VPS39, MAP3K6, SIGLEC15, WLS, HIVEP3, OGDH, MAN2C1, ZNF76, SLC2A10, GNG7, ANKZF1, TRAPPC14, POMT2, ZNF211, ZNF574, SP1, PDPR, AGPAT3, TPCN1, POLL, C5AR2, MAP4K2, RAB3A, LOC390998,
ATAD3A, NACA2, ETNK2, BMP15, SPRYD7, GUSBP3, KIAA0319L, SLC3A1, EPHX2, AMT, NOCT, LAX1, SLC24A3, LRIG1, LAMB3, PC, NIPAL2, GLRA1, ARHGEF1, CCDC85C, ASH1L, TICAM1, BGLAP, OSMR, CBL,
BMP4, CES3, SLC68A1, EXO5, S100A9, RCAN3, CACNA1H, FBXL7, TPST2, UNC93B1, ZBTB33, FGD1, LOC202181, BHLHE41, GADD45G, CNTN1, FLCN, ZNF580, PITX2, RPL10L, GPR27, KLHL28

Gene set: tranylcypromine-2264
